# GSE163282 12 V 8 ASPIRIN HUMAN

Organism: Homo sapiens
Source: Enrichr library RummaGEO DrugPerturbations 2025
Set type: genes differentially expressed after treatment with a drug or compound
Resource: https://rummageo.com/

Up-regulated or higher (1614):
AADAT, AAGAB, AAR2, ABCA9, ABCB8, ABCC4, ABCE1, ABCF1, ABCF2, ABCF2-H2BK1, ACACA, ACAD8, ACAD9, ACADSB, ACBD6, ACOD1, ACOT7, ACTL6A, ACTR1A, ACTR3B, ACTRT3, ADAMTS6, ADAT1, ADCK1, ADCY8,
ADGRA3, ADISSP, ADPRH, ADRM1, ADSL, AFG2A, AGK, AGO1, AHCY, AHSA1, AIFM1, AIMP2, AK8, AKAP5, AKIP1, AKR1B1, AKT1S1, ALCAM, ALDH1B1, ALDH5A1, ALDH7A1, ALDH9A1, ALG1, ALG3, ALG8,
ALKBH8, ALYREF, AMDHD2, ANAPC1, ANAPC15, ANAPC5, ANAPC7, ANKFY1, ANKRD16, ANKRD26, ANKRD40, ANKRD44, ANKRD52, ANXA7, AP2B1, AP3M1, AP4E1, APEH, APEX1, API5, APOO, APTX, AQR, AREL1, ARID5B,
ARIH2, ARL13B, ARMC6, ARTN, ASB9, ASF1B, ASPSCR1, ATAD3A, ATAD3B, ATAD5, ATF5, ATG4C, ATIC, ATMIN, ATP13A1, ATP5F1A, ATP5MF-PTCD1, ATP6V0E2, ATP6V1C1, ATPAF1, ATRIP, AUNIP, AXIN2, B3GALNT2, B3GALT6,
BABAM2, BANF1, BCAS2, BCAT2, BCCIP, BCL2, BCLAF1, BCS1L, BEND3, BIRC5, BIVM, BLM, BLMH, BMS1, BOP1, BRD9, BRF1, BRIP1, BRIX1, BRMS1L, BSCL2, BUB1B-PAK6, BUD23, BYSL, BZW2,
C11orf58, C11orf98, C12orf43, C17orf75, C19orf47, C1QBP, C22orf39, C2CD3, C4orf46, CACTIN, CALHM2, CALML6, CAMSAP1, CCAR1, CCAR2, CCDC138, CCDC157, CCDC47, CCDC66, CCDC86, CCNB1, CCNE1, CCNE2, CCNF, CCNH,
CCT2, CCT3, CCT5, CCT6A, CCT7, CD99L2, CDAN1, CDC123, CDC16, CDC20, CDC25A, CDC27, CDC45, CDC6, CDCA2, CDCA4, CDCA5, CDCA7, CDIN1, CDK2, CDK4, CDK5RAP1, CDT1, CELF2, CENATAC,
CENPB, CENPF, CENPH, CENPL, CENPM, CENPN, CENPO, CENPP, CENPS-CORT, CENPU, CENPX, CEP72, CEP78, CEP85, CFAP263, CFAP298, CFTR, CHAC2, CHAF1A, CHAF1B, CHAMP1, CHCHD3, CHCHD4, CHD4, CHEK1,
CHLSN, CHRFAM7A, CHRNA5, CHST13, CHTF18, CHUK, CIAO1, CIAPIN1, CIBAR1, CIMAP3, CIP2A, CKAP2, CLASP2, CLCN7, CLDN2, CLEC18B, CLN6, CLPB, CLSPN, CLUH, CMC2, CMSS1, CMTR1, CNOT10, CNOT9,
COA4, COA7, COASY, COG2, COLEC12, COMMD4, COMMD5, COMMD7, COMMD9, COPRS, COPS3, COPS4, COPS8, COQ2, COQ3, COTL1, COX10, COX18, COX20, CPSF2, CPSF3, CPSF4, CPSF6, CRCP, CSE1L,
CSRP1, CSTF1, CSTF2, CSTF2T, CSTF3, CTNS, CTPS1, CTU2, CWF19L1, CXCL2, CYB561D2, CYB5D1, CYBC1, CYP27B1, CYP4V2, DARS2, DBF4, DBR1, DCAF13, DCLK2, DCLRE1A, DCLRE1B, DCTD, DCTPP1, DCUN1D5,
DDHD1, DDIAS, DDX1, DDX10, DDX18, DDX19A, DDX20, DDX27, DDX28, DDX39A, DDX46, DDX47, DDX49, DDX5, DDX51, DDX52, DDX54, DDX56, DENR, DFFA, DFFB, DGCR6L, DGCR8, DHODH, DHRS13,
DHRS7B, DHX16, DHX29, DHX30, DHX33, DHX34, DHX35, DHX37, DHX57, DHX9, DIAPH3, DIMT1, DIRAS3, DIS3L2, DKC1, DLAT, DLGAP3, DLGAP5, DMAC1, DNA2, DNAAF5, DNAJB11, DNAJB12, DNAJC11, DNAJC30,
DNAJC5, DNAJC8, DNAJC9, DNM1L, DNMT1, DNTTIP2, DOCK11, DOHH, DOLK, DPAGT1, DPH1, DPH2, DPH5, DPH7, DPM2, DPP3, DPYSL3, DRG2, DROSHA, DTD1, DTD2, DTL, DUS1L, DUS2, DUS3L,
DUS4L-BCAP29, DUSP14, DUSP2, DUSP9, DYNC1I1, DYNC1LI1, E2F3, E2F4, E2F6, E2F7, EARS2, EBNA1BP2, EBPL, ECD, EEF1AKMT1, EEF1AKMT4, EEF1E1, EEF2KMT, EFCAB11, EFTUD2, EI24, EID2, EIF2AK4, EIF2B3, EIF2B4,
EIF2B5, EIF2S1, EIF3B, EIF3I, EIF3J, EIF4A1, EIF4E, EIF4G1, EIF5AL1, EIF5B, EIF6, EIPR1, ELAC1, ELAC2, ELAVL1, ELOVL4, ELP4, EMC7, EMC8, EME1, EMG1, EML5, ENOPH1, ENOX2, ENTR1,
EOGT, EPHB2, EPOP, ERAL1, ERCC3, ERCC6L, ERCC8, ERH, ERI3, ERMARD, ERVK3-1, ESPL1, ESS2, ETF1, EVA1C, EWSR1, EXO1, EXO5, EXOG, EXOSC1, EXOSC10, EXOSC2, EXOSC5, EXOSC9, EXTL2,
EZH2, F8, FAABTP, FAAP100, FAF1, FAH, FAHD2B, FAIM, FAM111A, FAM111B, FAM171B, FAM216A, FANCA, FANCD2, FANCG, FANCI, FARS2, FARSA, FARSB, FASTKD2, FASTKD4, FASTKD5, FBL, FBXL14, FBXL18,
FBXO9, FBXW9, FDX2, FECH, FEM1C, FEN1, FERRY3, FGF22, FIBP, FIGNL1, FIRRM, FKBP7, FLAD1, FLG, FLOT2, FOSL1, FOXD4, FOXRED1, FOXRED2, FPGS, FRG1, FTSJ1, FTSJ3, FUCA2, FUS,
FUT4, FXN, FZD8, FZD9, G3BP1, G6PC3, GABBR2, GAR1, GART, GATB, GATD3, GBA1, GCAT, GCDH, GCFC2, GDAP1, GEMIN4, GEMIN5, GET3, GFI1, GFM1, GGCT, GINS1, GINS3, GINS4,
GLB1L2, GLDC, GLI2, GLMN, GLRX3, GLS2, GMPS, GNL3, GNPDA1, GNPTAB, GOLGA1, GOSR2, GOT2, GPATCH4, GPN3, GPR63, GPR75, GPS1, GRAMD1A, GRHPR, GRIN2B, GRK6, GRPEL1, GRWD1, GSPT1,
GTF2A2, GTF2E1, GTF2H1, GTF2H3, GTF2H4, GTPBP4, GTPBP8, GYG1, GYS1, H2AC20, H2AX, H2AZ2, HACD3, HARS1, HASPIN, HAT1, HAUS1, HAUS2, HAUS6, HAUS7, HCFC1, HDDC2, HEATR1, HEATR3, HEG1,
HEMK2, HERC2, HGH1, HID1, HIRA, HIRIP3, HMBS, HMCES, HMGB3, HMGN2, HNRNPA1, HNRNPA3, HNRNPAB, HNRNPD, HNRNPK, HNRNPM, HNRNPR, HNRNPU, HOXA10, HPDL, HPRT1, HRAS, HROB, HS3ST3B1, HS6ST1,
HSD17B10, HSDL2, HSPA14, HSPA4, HSPA9, HSPBP1, HYPK, IBA57, ICMT, IDE, IDH3A, IFRD2, IFT122, IFT22, IFT38, IFT54, IFT56, IFT57, IFT70A, IFT74, IGDCC4, IGFBPL1, IGFL4, IGFLR1, IL12RB2,
IL17D, ILF2, ILKAP, IMP4, INCENP, INO80, INTS14, INTS15, IPO11, IPO4, IPO5, IPO9, IRAK1, IRAK1BP1, ISG20L2, ISOC2, ITGA7, ITPA, IVD, JADE1, JADE3, JMJD8, JPT1, JPT2, KATNB1,
KBTBD4, KBTBD8, KCNE3, KCNN2, KDELR2, KDM1A, KDM2B, KHDRBS3, KHSRP, KIAA0586, KIAA1586, KIF22, KIFBP, KLB, KLF16, KLHL18, KLRG2, KNOP1, KNSTRN, KPNA2, KPNA3, KRI1, KRR1, KRT18, KRT75,
KRTAP11-1, KSR2, KTI12, L3MBTL2, LAMTOR1, LANCL2, LAP3, LARS1, LARS2, LAS1L, LCMT2, LDHB, LDLR, LDLRAD3, LEPROTL1, LGR5, LHX9, LIN52, LIN9, LIPT2, LLPH, LMNB1, LMNB2, LONP1, LOXL3,
LRIG1, LRP12, LRP3, LRP8, LRRC14, LRRC20, LRRC45, LRRC49, LRRK1, LSG1, LTO1, LTV1, LYAR, LYSMD2, M6PR, MACROH2A2, MAD1L1, MAD2L1, MAD2L2, MAGEF1, MAGI1, MAGOHB, MAK16, MANEAL, MAP4K2,
MAPDA, MAPKAP1, MAPRE1, MARS2, MAT2A, MBD4, MCAT, MCCC1, MCCC2, MCM10, MCM3, MCM4, MCM5, MCM6, MCM7, MCM8, MCM9, MCUB, MDC1, MEA1, MECR, MED20, MED22, MED24, MED27,
MEGF8, MELK, MEMO1, MEST, METAP2, METTL1, METTL13, METTL25, METTL2B, METTL8, MFN2, MFSD1, MGA, MGAT5B, MIMS2, MIPEP, MIS18A, MIURF, MLH1, MLLT1, MLST8, MMACHC, MOCS3, MPHOSPH10, MPHOSPH8,
MPHOSPH9, MPV17L2, MRM2, MRPL12, MRPL15, MRPL16, MRPL19, MRPL20, MRPL24, MRPL3, MRPL30, MRPL37, MRPL38, MRPL39, MRPL4, MRPL40, MRPL41, MRPL42, MRPL46, MRPL55, MRPL58, MRPL9, MRPS11, MRPS15, MRPS16,
MRPS2, MRPS23, MRPS25, MRPS26, MRPS27, MRPS34, MRPS35, MRPS7, MRPS9, MRS2, MRTO4, MSH2, MSH6, MSL3B, MSTO1, MTA2, MTARC1, MTCH2, MTERF3, MTFMT, MTHFD1, MTHFD1L, MTMR12, MTMR2, MTO1,
MTOR, MTRF1L, MTX1, MYBBP1A, MYBL2, MYC, MYCBP, NAA10, NAA15, NAA20, NABP2, NAE1, NAF1, NARS2, NASP, NAT10, NAT8, NAXE, NBPF20, NCAPD3, NCAPG2, NCAPH, NCBP1, NCOA5, NCS1,
NDC1, NDUFAF4, NDUFAF5, NDUFAF6, NDUFAF8, NDUFB8, NDUFS1, NDUFS6, NECAP1, NEIL2, NEK1, NEK4, NELFCD, NEMP2, NEU3, NFS1, NHP2, NIFK, NIP7, NIT2, NLE1, NLN, NLRP2B, NME1, NME1-NME2,
NMNAT3, NOC2L, NOC3L, NOC4L, NOD1, NOL10, NOL11, NOL12, NOL6, NOL7, NOL8, NOL9, NOLC1, NOM1, NOP14, NOP16, NOP2, NOP56, NOP58, NOP9, NOPCHAP1, NPM3, NPPC, NR2C2AP, NSF,
NSMAF, NSMCE1, NSMCE3, NSMCE4A, NSUN2, NSUN5, NT5DC2, NUBP2, NUDC, NUDCD1, NUDT1, NUDT15, NUDT19, NUDT5, NUFIP1, NUP107, NUP133, NUP155, NUP160, NUP188, NUP205, NUP35, NUP42, NUP62, NUP85,
NUP93, NUP98, NUTF2, NVL, NXF1, NXT1, OAS3, ODF2, OGFOD1, ORAI1, ORC5, ORC6, PA2G4, PACC1, PACRGL, PAICS, PAK1IP1, PALB2, PALD1, PANX1, PAQR3, PARD6A, PARG, PARK7, PARL,
PARN, PARP1, PAXIP1, PBK, PCBD2, PCCB, PCDHAC2, PCGF6, PCID2, PCNA, PCNX3, PDAP1, PDCD11, PDCD2, PDCD2L, PDCL3, PDE12, PDE1A, PDE4B, PDSS1, PEBP1, PELP1, PES1, PEX3, PFAS,
PFDN6, PGAM5, PGBD4, PHB2, PHF14, PHF20L1, PHGDH, PHKG2, PIGK, PIGM, PIGQ, PIGW, PIGX, PIGY, PINX1, PIP4K2A, PITPNB, PKIG, PKMYT1, PLAA, PLIN4, PLK1, PLRG1, PMM2, PMPCA,
PMPCB, PNO1, PNPO, PNPT1, POFUT1, POLA1, POLA2, POLD1, POLD2, POLDIP2, POLE, POLE2, POLE3, POLR1A, POLR1B, POLR1D, POLR1E, POLR1F, POLR1G, POLR2B, POLR2D, POLR2F, POLR2G, POLR3B, POLR3C,
POLR3E, POLR3F, POLR3H, POLR3K, POMGNT2, POP5, PPAN-P2RY11, PPHLN1, PPIF, PPIL1, PPM1G, PPP1R8, PPP2R1B, PPP5C, PPRC1, PRAME, PRDM11, PRDX4, PRIM2, PRKDC, PRKRA, PRMT1, PRMT3, PRMT5, PRMT6,
PRMT7, PROSER1, PRPF19, PRPF31, PRPF4, PRPS1L1, PSEN2, PSIP1, PSMA5, PSMB2, PSMB3, PSMB6, PSMB7, PSMC2, PSMC3, PSMC3IP, PSMC4, PSMC5, PSMD11, PSMD12, PSMD13, PSMD14, PSMD2, PSMD3, PSMD5,
PSMD6, PSMD7, PSME3, PSME4, PSMG1, PSPC1, PTBP1, PTCD1, PTCD2, PTCD3, PTDSS1, PTGES2, PTPMT1, PTPRA, PTPRG, PTRH1, PTRH2, PUF60, PUM3, PUS1, PUS7, PUSL1, PWP1, PXYLP1, PYCR3,
PYDC1, PYURF, QDPR, QRSL1, QSOX2, QTMAN, QTRT1, QTRT2, R3HCC1, R3HDM1, RAB11FIP2, RAB33B, RAB7B, RAB9B, RABEP1, RABEPK, RABGGTA, RAD51, RAD51D, RAD54L2, RAG2, RAN, RANBP1, RANGAP1, RANGRF,
RAP1GDS1, RASL10B, RBBP7, RBFA, RBM12, RBM15B, RBM19, RBM28, RBM3, RBM42, RBM45, RBMX, RBMXL1, RCAN2, RCBTB1, RCC1, RCC1L, RCC2, RCL1, RECQL4, REEP2, REPS1, RFC2, RFC3, RFC4,
RFC5, RFT1, RFWD3, RFX5, RFXAP, RHBDD3, RHNO1, RIMBP3, RIOX1, RIOX2, RITA1, RLBP1, RNASEH1, RNASEH2A, RNASEH2B, RNF115, RNF166, RNF216, RNF25, RNF34, RNF8, RNFT2, RNGTT, RPAP2, RPGRIP1L,
RPL7L1, RPP14, RPP30, RPP38, RPP40, RPS6KB1, RPS6KL1, RPTOR, RPUSD1, RPUSD2, RPUSD3, RRM1, RRP15, RRP1B, RRP36, RRP9, RRS1, RSAD1, RSU1, RTKN2, RTN4IP1, RUSC2, RUVBL1, RUVBL2, RXYLT1,
SAAL1, SAC3D1, SAE1, SAMHD1, SAMM50, SAXO6, SCAF1, SCAMP3, SCFD2, SCLY, SCO1, SDAD1, SDC3, SDF2L1, SEC14L3, SEC22C, SEC23B, SEC23IP, SEH1L, SELENON, SENP3, SEPHS1, SERBP1, SERPINA2, SETD6,
SETMAR, SF3A3, SF3B3, SF3B4, SF3B5, SFPQ, SFT2D2, SFXN2, SFXN4, SGK1, SGK3, SH3BP5, SH3PXD2B, SHTN1, SIGMAR1, SIK3, SKA2, SKA3, SKIC8, SLBP, SLC12A9, SLC18B1, SLC23A1, SLC25A11, SLC25A12,
SLC25A13, SLC25A15, SLC25A17, SLC25A19, SLC25A21, SLC25A32, SLC25A33, SLC25A39, SLC25A44, SLC35A4, SLC35B1, SLC35E3, SLC35F2, SLC35F6, SLC35G1, SLC38A12, SLC38A7, SLC39A3, SLC39A6, SLC43A2, SLC47A1, SLC52A2, SLC5A6, SLC71A2, SLC7A2,
SLF1, SMARCA5, SMARCAD1, SMARCC1, SMC1A, SMIM10, SMIM10L1, SMKR1, SMPD4, SMTN, SMYD2, SMYD5, SNAPC4, SNAPC5, SND1, SNRNP25, SNRNP40, SNRPB, SNRPC, SNU13, SNX19, SNX29, SNX5, SOD1, SPATA33,
SPC24, SPC25, SPNS1, SPOUT1, SPPL2A, SPRTN, SRBD1, SRFBP1, SRMS, SRP19, SRPRB, SRRT, SRSF1, SRSF2, SRSF3, SRSF6, SRSF7, SRSF8, SRXN1, SSB, SSBP4, SSRP1, STARD7, STIL, STIM2,
STIMATE, STIP1, STK32C, STK39, STMN1, STOML2, STOX1, STX18, STX2, STXBP5L, SUOX, SUPT16H, SUPT20H, SURF1, SURF2, SURF6, SUV39H1, SUV39H2, SYBU, SYMPK, SYNCRIP, TACO1, TAF15, TAF2, TAF5L,
TAF6L, TAFA5, TAGLN3, TARBP1, TARBP2, TASP1, TATDN2, TBC1D30, TBC1D31, TBC1D7, TBCD, TBCE, TBL3, TBPL1, TCEAL4, TCHP, TCOF1, TCP1, TDG, TDP1, TDRD5, TEAD4, TEDC2, TELO2, TERF1,
TEX10, TEX2, TEX261, TFAM, TFCP2, TFDP1, TGFBI, TGFBRAP1, TGIF1, TGIF2-RAB5IF, THADA, THEM4, THNSL1, THOC1, THOC5, THOP1, THSD1, THTPA, THYN1, TICRR, TIGD4, TIMCC, TIMELESS, TIMM10, TIMM13,
TIMM17A, TIMM21, TIMM23, TIMM50, TIMM8A, TIMM8B, TIPIN, TK1, TLCD1, TM7SF3, TMEM109, TMEM126A, TMEM131L, TMEM138, TMEM147, TMEM14B, TMEM177, TMEM185B, TMEM192, TMEM201, TMEM218, TMEM237, TMEM268, TMEM35B, TMPRSS4,
TMTC4, TMX2, TMX3, TMX4, TNNC1, TNS4, TOE1, TOMM22, TOMM34, TOMM40, TOMM6, TONSL, TOP2B, TOP3A, TOPBP1, TOR1A, TOR3A, TP53, TP53RK, TPP2, TPX2, TRA2B, TRAIP, TRAP1, TRIL,
TRIM28, TRIM37, TRIP13, TRMO, TRMT2A, TRMT2B, TRMT6, TRMT61A, TRMU, TRNT1, TRUB2, TSACC, TSEN15, TSFM, TSLIG3A, TSLIG3B, TSPAN17, TSR1, TSSC4, TSTD2, TTC27, TTC4, TTC5, TTC8, TTF2,
TTI1, TTL, TTLL9, TTPAL, TUBA1B, TUBA1C, TUBB, TUBB4A, TUBG1, TUFM, TWNK, TXLNA, TXNL4A, TXNRD2, TYMS, TYSND1, TYW1, TYW2, U2AF1, U2SURP, UBALD1, UBASH3B, UBE2G2, UBE2N, UBE2S,
UBE2T, UBE3C, UBE3D, UBIAD1, UBL4A, UBQLN4, UBR7, UBTF, UCHL1, UCHL3, UCHL5, UCK2, UFD1, UGGT1, UGGT2, UHRF1, UMPS, UNG, UPF3A, UQCC4, UQCC5, URB1, URB2, UROS, USB1,
USP13, USP14, USP39, USP5, UTP11, UTP14A, UTP15, UTP18, UTP20, UTP25, UTP3, UTP4, UTP6, UXT, VAC14, VANGL1, VCF2, VEPH1, VMA12, VMA21, VPS33A, VPS35L, VPS41, VPS45, VPS52,
VRK1, VWA8, WARS1, WASHC2A, WASHC5, WDCP, WDHD1, WDPCP, WDR12, WDR18, WDR25, WDR3, WDR35, WDR41, WDR43, WDR46, WDR5, WDR53, WDR62, WDR7, WDR70, WDR73, WDR74, WDR76, WDR77,
WDR81, WDR88, WDR93, WWOX, XPO4, XPO5, XPO6, XRCC2, XRCC3, XRCC5, XRCC6, XRN2, XTBD1, YARS2, YDJC, YLPM1, YRDC, YTHDF2, ZBED3, ZBTB39, ZBTB9, ZC3H14, ZC3H4, ZC3H7B, ZC3H8,
ZC3HC1, ZDHHC24, ZFAND4, ZFYVE9, ZNF124, ZNF142, ZNF195, ZNF202, ZNF280B, ZNF30, ZNF32, ZNF346, ZNF35, ZNF48, ZNF485, ZNF544, ZNF551, ZNF552, ZNF587B, ZNF589, ZNF593, ZNF658, ZNF66, ZNF664, ZNF771,
ZNF777, ZNF778, ZNF786, ZNF81, ZNF83, ZNG1A, ZNHIT2, ZNRF3, ZRANB3, ZSCAN32, ZSCAN5A, ZW10, ZWILCH, ZWINT

Down-regulated or lower (1005):
PARP4, AFTPH, ERMP1, AGR3, KDM2A, ARHGAP5, ST3GAL1, MAPK14, OMP, TCIRG1, RGS17, CNKSR3, ALOX15B, PPP6R1, ZNF143, ADCY6, PSORS1C2, EEF2K, OXR1, CAB39, MTMR11, TOM1, DENND1C, RHBDL1, PCMTD1,
PRR15L, PGPEP1, ST6GALNAC6, SENP7, JAK2, IRF7, ZNF487, PFKFB3, HPCAL1, SLC12A6, ELF3, ADIPOR2, ATP11B, MOGAT3, KLF7, ZNF160, ZFAND3, FAM219B, TOP6BL, SUN1, ARHGEF16, EPS8L2, ENTHD1, YIPF5, TMEM176B,
LDLRAD1, HBB, OAF, ADIRF, THBS3, KMT5C, SMIM38, KRT12, ACER2, LMBRD1, SNRNP48, CLK3, MTARC2, SUSD6, APBA3, PLEKHH3, STK17B, SREBF2, PRKCSH, TMEM74B, THRA, CBFA2T2, DBNDD2, TTC39B, UGCG,
CCNL1, PPP1R13L, DDIT4, BHLHE40, HMGCR, BRD1, GTPBP1, CLCN6, PPARA, LENG8, TMEM45B, PTPRJ, VAMP3, SLC2A13, TOB2, ADM2, SOX13, ATG9B, NUDT4, SWAP70, ELMO3, ZNF205, TM9SF3, GOLGB1, DLL4,
KIF12, EGLN3, CREBZF, TMEM263, SPATA6L, C1D, RNF125, KDM4C, PJA2, ZMYM6, TFEB, TBC1D10A, LMNTD2, RHOF, WIPF2, CLIC4, KLF4, LEMD1, MLLT3, DNM2, CBL, RSRC2, MORC3, FAM193B, PPFIA4,
TWF2, TNFRSF11A, DDIT3, RNF112, PTK2B, SCARF1, TELO2, RBP3, PITPNM2, GAN, CXXC5, NBEAL1, PLA2G6, IGIP, TBX3, ITGAV, PTK6, IGF2BP2, BLTP1, ITM2C, IGFBP4, ADCY4, FAM13A, ARID4B, ERAP1,
CCDC186, C2CD2L, MBD6, IL13RA1, FBRS, GOLPH3L, ANO9, ERBIN, PGRMC1, CCR9, YIPF4, SHROOM1, PLEKHA1, ZKSCAN1, WASL, MXRA8, FHIP1B, CTNND1, CLCN1, ITM2B, BAZ2B, ATAD3C, PI16, LAMC2, MAMDC4,
TMEM185A, MIDEAS, PLXNA3, BTBD8, SRRM2, TTLL13, MPZL2, MIA, NAAA, ANKZF1, CEPT1, C1orf115, MAP4K3, NUTM2F, MYO18A, VPS37D, RAC2, PIAS1, GNB1, ADAMTS2, TSC22D3, ASAP3, CLDN12, DDX17, ALAS2,
CYP2S1, NDRG1, AHDC1, BAHD1, SPIRE2, FBXL12, CXADR, STX7, TCP11L2, PAN3, EPN2, HPS3, LAMTOR5, PRDM1, SIAH1, LRRC74B, GRID1, PARP3, RABGAP1L, IHH, CDH17, ACSF2, SPICE1, GUCY2D, DIAPH2,
GFPT1, TNIP1, NFKBIL1, PDIA2, ATG4B, LURAP1L, PTPRF, RHOBTB1, KDM7A, FEM1C, NYNRIN, SLC38A2, CASZ1, PRKCD, PDGFB, ETV7, STK4, GIPR, KIF13B, ORMDL3, SIAH2, RIOK3, MOB3C, FOXO3, MEF2A,
TSC22D2, SLC17A5, AKR7A2, ZMIZ1, MAP3K13, BTN3A2, DALRD3, CFAP100, RAB6A, SMAD3, SORL1, ZNF250, BTN2A1, PURA, MAST2, FOXO4, KANSL1, YPEL5, FAM110C, SLC30A4, INSR, BRD10, CLSTN1, HIF3A, MARK3,
ERBB3, ZER1, POU2AF3, MTMR3, MLXIPL, EGFR, SDC1, PRXL2A, ZNF524, PNRC1, NGEF, SSBP2, SLMAP, STXBP2, SOS2, RIC1, JDP2, HILPDA, TNFRSF14, RB1CC1, TCN2, SGMS2, SH3PXD2A, SCNN1D, NFE2L1,
RALGPS2, TSPAN15, MYO1E, ST8SIA6, USP53, DENND3, TEP1, AUH, ATXN1, ZNF616, HOOK2, NR2C2, MIB1, MS4A10, B3GNT5, HIC2, SLC67A2, TMUB2, SP100, PLCD1, H2BC5, BAZ2A, CYTH1, AKAP17A, MAP3K19,
RTN4R, LRIF1, CYP2D7, DIRAS1, ZNF217, TEKT4, WSB1, BRPF3, TOR1AIP2, ERCC5, LRRFIP2, CDK18, RHOU, USP32, ESPN, MKRN1, BIRC2, MSMO1, CCDC174, SPAG9, PRDM16, MYRF, ZSWIM8, ZBTB34, C1QL1,
ARID3B, PCSK5, GP6, MSANTD1, FOS, MOB2, KLC4, S100A14, RNASEH2A, TOB1, BNIP2, FAM114A1, FOXD1, SHC1, BMP1, BCO2, STAG2, EFNB1, N4BP1, RSL24D1, FBXL16, TLE6, GPBP1L1, LETMD1, COL7A1,
TFF3, NFIL3, KHNYN, MMP28, POGZ, GDA, TMPRSS4, NBR1, BAIAP3, DORIP1, DIP2B, RTN2, RNF128, EZH1, OSTC, DSCAM, MAL2, CCDC92B, LMBR1L, KLHDC2, ARAP1, VWA7, ATF4, BRIP1, PPP1R3B,
EPOR, RNF181, ZBED6, AHNAK, DEDD2, SH3BP2, DOCK6, LPIN2, TM6SF2, GARRE1, BLCAP, PTPN22, EGLN1, MSL1, SP8, ICAM2, UBL3, KLF6, LONP1, TMEM59, GBE1, IQSEC2, GPRC5C, MIOX, PHLDA3,
TBC1D3B, PPARG, CXCR6, YIPF6, HYCC2, TNK2, KIAA1217, ATP2B4, TMEM181, RICTOR, CFDP1, ING1, SATB1, RBCK1, AKAP9, OPTN, PPM1N, SPAG4, CWC25, HIVEP3, WNT4, MEAK7, BCL3, KIF1B, ANKRD24,
COLEC11, RARA, ZHX1, MBOAT2, PRSS8, OSBPL7, BRWD3, GPR35, TRADD, NCOA2, FOXK1, ZC3H11A, ZFAND1, SESN2, PNKD, NOL4L, ZFYVE27, TMED7-TICAM2, NIPA1, PFKL, COL17A1, SPPL2B, ESYT2, SUN2, ZNF654,
SLC39A4, FNDC3B, KMT2C, POU2AF2, VEGFA, NCOR2, TMEM65, TVP23B, MAOA, SRC, IFI27L2, INTS6L, ICAM5, RASA4B, PAK4, HIVEP2, EXOC3L4, MPZL3, CCNG2, CLDN7, KIRREL2, LITAF, SNAPC3, CLDND1, TRIQK,
LNX2, MARCHF6, P4HA1, DYNC1I2, CHMP5, RFFL, B4GALT4, STK39, AKAP10, CDCP1, HECA, OSBPL2, ELOVL1, SEC24A, CDK5RAP3, SARS1, SYT17, RALGDS, LRRC3, TSPAN13, TSTD1, APOL6, XYLT1, CDPF1, KCNH2,
MAPK3, TBC1D8, ARID5A, ZNF385C, MARCHF8, ERRFI1, SNX3, GABARAPL2, TMEM259, FBXO8, TMC7, CD2AP, SGPP2, CHEK2, HSD17B13, CIB1, CD82, RGS11, G3BP2, FNBP1L, LRCH1, GPBP1, CRYBB3, MAP1LC3B, IRF2BP2,
NELL2, PRUNE1, PLAG1, SAP25, ADH5, NCCRP1, ITGA2, IRF6, STON2, AP3S1, CLIC3, SLC25A23, ALDOC, MZF1, PTK2, INSIG1, TAOK1, KCNH6, SNX33, SQLE, UBR2, CLINT1, FLNB, EFNA1, CARS1,
PRRG4, TNNT1, ABTB1, CTTNBP2NL, EPHA8, GUCD1, ZFYVE28, TINCR, WDR48, HDAC11, RNASE4, STOM, CNST, MICALL2, MDK, TMPRSS6, FGD4, MXI1, WDTC1, KDM3A, PRKAB2, NHSL3, MIB2, TMEM120A, RGS3,
CYP2F1, ANKRD37, SULF2, FNDC11, RNF11, DDR1, TEAD3, N4BP3, ITGB6, CDC42BPB, FAM131A, DVL1, UBASH3A, SOX7, TRAFD1, PCBP4, NEDD9, TTC33, PTPRR, GAL3ST4, TAPBP, CA9, ELOF1, SPIRE1, DUSP12,
OR7D2, TMEM61, ARGLU1, PCED1B, NUMB, ADAM10, MEF2D, PSD3, MAFF, LPCAT4, RNASEL, ITPR3, TC2N, CD68, TMCC1, MEIS2, BRWD1, PDGFA, YPEL3, RNPEPL1, CSNK1A1, CCDC28A, SLC26A6, LY75-CD302, NRN1L,
ZNF451, CSNK1G3, TJAP1, NFAM1, SEMA4B, USF1, ZFP36, SCO2, PRDX5, ABCG1, ATF3, BAIAP2L1, TSC22D4, PHYKPL, CCNI, VAMP5, GIMAP1, ACBD3, DNASE1, AJM1, NAA80, HDAC5, SOS1, CMTM1, NLRP4,
SLC38A1, ANTXR2, P3H3, ZFYVE19, AZIN2, MKNK2, UBXN7, TRAK1, SLX1A, SKAP2, CDK14, ABHD4, LAMB3, GNRH1, H2AC6, LGALSL, USP12, TCF7L2, SYTL3, PPP2R5A, FCN3, AK7, NEK6, SYT7, ZFYVE1,
MAN2A1, PHKB, RIN2, RBM5, SLC38A3, RAB25, SERINC4, PDCD4, LTBP4, PIK3CA, ECE1, MMACHC, ZFAND2A, IZUMO4, PMM1, DUSP5, RNF103, IL34, CDK8, INTS3, TMEM94, FCGRT, LRRC10B, FABP7, RUNX3,
PLEKHF2, PRKCZ, G0S2, MTIF3, RSBN1, DOK4, IRF9, DSG2, MINK1, SERINC1, CACNB3, DYRK2, AFF1, FBXO32, PLEKHG3, CDRT4, HELZ, HMGCL, CSF2, FBXL20, FOXA2, BMP2, MCFD2, UBE2B, IFNGR2,
KCNK6, CAMK2N1, ID1, ZNF821, ERFE, TNFSF10, CERK, DNASE1L1, RAB8B, BDKRB1, ANO6, ORAI3, MINDY2, SREBF1, ANKRD10, PNPLA8, RORC, PCOLCE, RAB24, RASA4, CREBRF, TMEM86B, RAB5B, RAB3B, SCUBE1,
XRN1, ZMYM5, TMEM176A, FOSL2, ABTB2, PERP, TAB2, MAPK6, TSPAN18, RREB1, RNF149, S100P, SLC6A8, KAT2B, CREBBP, CCNDBP1, GPATCH2L, SLC2A1, AGO4, HOMER2, ARFGAP3, RRAS, ITGB4, CLIP2, PPA1,
MPZ, HLA-G, REC8, GGN, RAPH1, WIPF3, CFAP65, TMEM63B, GGT7, AFDN, POFUT2, CHAD, NPNT, TLE2, DAND5, VLDLR, SIAE, ETNK1, DGKA, DHRS3, TSPO, EFHD2, SPINT1, SLC16A3, SGSM3,
AHNAK2, RAB22A, RNF7, CASKIN2, ADD3, TMBIM1, SMPD3, PPP1R15B, ARHGEF2, MED15, ASAP2, IGBP1, APCDD1L, TLE3, PLEKHG6, BMF, TTLL12, ERC2, HBP1, PRSS3, EFEMP2, ADM, CLMN, ARHGAP32, TOM1L1,
PLOD2, ITFG1, RASSF7, RAB11FIP4, DGKH, BTG1, NDNF, UAP1, FAXDC2, TMEM265, ENGASE, FRY, ERLN, GCC2, CCDC183, MKLN1, MYO15B, NDEL1, COX7A2L, STAT6, BLOC1S5, ABCA7, MAGI3, CGNL1, TMEM87A,
SIDT2, GGA3, TRPM4, ARHGAP27, KLK1, MCEE, JMJD1C, TAOK3, LEAP2, EIF4A2, KLK8, RYBP, ANKRD12, STN1, TBC1D8B, RSRP1, MYO7B, FEZ2, ALDH18A1, IL10RB, HELZ2, CNTN2, ITGB7, SBF2, GPR153,
PIK3C2B, HMBOX1, WDR13, CDK19, ZC3H6, KCNK9, CYP3A5, TLE5, PGRMC2, BTN3A1, SERTAD2, PPEF2, THAP2, INSIG2, SLC1A1, BKGD, IGSF3, SHROOM4, LDLR, HEPH, C2CD4C, SRCIN1, CLK4, MXD1, ULK1,
ARL6IP5, CD164, TGOLN2, SLC50A1, TJP3, SFXN3, PELI2, SPRED2, F11R, CAMK2D, IL22RA1, SYNGR3, TBX19, TRIM56, RASSF6, GALNT3, GNG12, NPAS2, SCIN, VPS28, AQP10, AURKC, MAP2K5, RBM6, ABCA2,
SPAM1, SLC45A3, NFATC4, DGKQ, CIC, PODNL1, RAPGEFL1, EXD3, CALCOCO2, ERO1A, NCOA3, ALPK1, AOC1, GTPBP2, CCNY, SEZ6, EFNA3, LNX1, INO80D, FGF11, PHF1, PNPLA3, HINFP, YY1, ITCH,
P4HA2, RAB6B, SLC40A1, ZBTB7A, ANGPTL4, PIGU, CHAC1, PICALM, PKN1, FAM149B1, CAPN5, KIF21B, MAN2C1, MUC17, HCN3, TMEM79, MAPK8IP3, JAG2, DEF6, ITGAL, ALS2CL, TMF1, ACTR1B, RCOR2, FCHSD1,
SEMA4G, DRAM2, TRAF6, ESCO1, SMPDL3A

Study: GSE163282
